BRD-K26838195_AST1306_HCC515_24_h_3.33_um
Homo sapiens, Harmonizome dataset LINCS L1000 CMAP Signatures of Differentially Expressed Genes for Small Molecules

Set type: small molecule perturbation
Association: gene-small molecule associations by differential expression of gene following small molecule perturbation
Measurement: gene expression by L1000 assay

Increased expression (69):
1060P11.3, AGR2, AKR1B10, AKR1C1, AKR1C2, AKR1C3, ALCAM, ALDH3A1, BAD, CAPN1, CASP7, CFB, CP, CPD, CYP1B1, DAPK1, DEFB1, DMTF1, EPHX1, FGA, FGB, GATM, GBP1, H2AC6, HMGCS2,
HMOX1, HSPB8, ID1, IL6R, LCN2, MARCHF6, MN1, MSLN, MSMB, MUC1, NEAT1, NFATC3, NQO1, NR2F2, NUPR1, ORM1, PBXIP1, PDZK1, PDZK1IP1, PLAAT4, PLXNB1, S100P, SCGB2A1, SCNN1A, SEL1L3,
SERPINA1, SERPINA3, SHC1, SLC16A7, SLC35A3, SLC38A1, SPINK1, STAT1, SYT1, TCN1, TNFAIP2, TNFSF10, TRIM22, TTC39A, UCP2, UGDH, VAT1, VTCN1, WFDC2

Decreased expression (65):
- PRSS3 (serine protease 3)
- SPARCL1 (SPARC like 1)
- AREG (amphiregulin)
- PMP22 (peripheral myelin protein 22)
- SATB2 (SATB homeobox 2)
- PRNP (prion protein (Kanno blood group))
- TM4SF1 (transmembrane 4 L six family member 1)
- COL9A3 (collagen type IX alpha 3 chain)
- CHIC2 (cysteine rich hydrophobic domain 2)
- CTSK (cathepsin K)
- CSRP1 (cysteine and glycine rich protein 1)
- DUSP6 (dual specificity phosphatase 6)
- TFAP2C (transcription factor AP-2 gamma)
- SLCO4A1 (solute carrier organic anion transporter family member 4A1)
- SPINK2 (serine peptidase inhibitor Kazal type 2)
- PSD3 (pleckstrin and Sec7 domain containing 3)
- PHLDA2 (pleckstrin homology like domain family A member 2)
- MT1X (metallothionein 1X)
- ATP1B3 (ATPase Na+/K+ transporting subunit beta 3)
- ACAA2 (acetyl-CoA acyltransferase 2)
- IGHM (immunoglobulin heavy constant mu)
- SPRY2 (sprouty RTK signaling antagonist 2)
- FOSL1 (FOS like 1, AP-1 transcription factor subunit)
- CD83 (CD83 molecule)
- PTN (pleiotrophin)
- DUSP4 (dual specificity phosphatase 4)
- TFRC (transferrin receptor)
- SERPINF1 (serpin family F member 1)
- CXCL14 (C-X-C motif chemokine ligand 14)
- PRPF4 (pre-mRNA splicing tri-snRNP complex factor PRPF4)
- ALDH1A3 (aldehyde dehydrogenase 1 family member A3)
- MT2A (metallothionein 2A)
- IER5 (immediate early response 5)
- ETV1 (ETS variant transcription factor 1)
- MALL (mal, T cell differentiation protein like)
- ALDH1A2 (aldehyde dehydrogenase 1 family member A2)
- TMEM158 (transmembrane protein 158)
- GINS1 (GINS complex subunit 1)
- PHLDA1 (pleckstrin homology like domain family A member 1)
- ETV5 (ETS variant transcription factor 5)
- EZH2 (enhancer of zeste 2 polycomb repressive complex 2 subunit)
- HBEGF (heparin binding EGF like growth factor)
- SLC43A3 (solute carrier family 43 member 3)
- SFRP1 (secreted frizzled related protein 1)
- MAFF (MAF bZIP transcription factor F)
- HOPX (HOP homeobox)
- PLAUR (plasminogen activator, urokinase receptor)
- EGR2 (early growth response 2)
- IER3 (immediate early response 3)
- FABP5 (fatty acid binding protein 5)
- NT5E (5'-nucleotidase ecto)
- PTX3 (pentraxin 3)
- NR2F1 (nuclear receptor subfamily 2 group F member 1)
- PDGFRA (platelet derived growth factor receptor alpha)
- TNC (tenascin C)
- PLAT (plasminogen activator, tissue type)
- CDC42 (cell division cycle 42)
- SPRY4 (sprouty RTK signaling antagonist 4)
- FABP7 (fatty acid binding protein 7)
- DUSP5 (dual specificity phosphatase 5)
- LPAR1 (lysophosphatidic acid receptor 1)
- ACOX2 (acyl-CoA oxidase 2)
- PPA1 (inorganic pyrophosphatase 1)
- EIF5A (eukaryotic translation initiation factor 5A)
- CD58 (CD58 molecule)
